GSE68156 0 V 4 DEXTRAN MOUSE
Mus musculus, Enrichr library RummaGEO DrugPerturbations 2025

Study: GSE68156
Set type: genes differentially expressed after treatment with a drug or compound
Resource: https://rummageo.com/

Up-regulated or higher (5):
- Abcc2 (ATP-binding cassette, sub-family C member 2)
- Gclc (glutamate-cysteine ligase, catalytic subunit)
- Il36g (interleukin 36G)
- Serpinb11 (serine (or cysteine) peptidase inhibitor, clade B (ovalbumin), member 11)
- Slc7a11 (solute carrier family 7 (cationic amino acid transporter, y+ system), member 11)
